Organism: Homo sapiens
Source: Enrichr library LINCS L1000 Chem Pert
Set type: genes differentially expressed after treatment with a drug or compound
Resource: https://clue.io/

Up-regulated or higher (115):
- ABCA1 (ATP binding cassette subfamily A member 1)
- ACKR3 (atypical chemokine receptor 3)
- ADD3 (adducin 3)
- ADH1B (alcohol dehydrogenase 1B (class I), beta polypeptide)
- ALDH2 (aldehyde dehydrogenase 2 family member)
- AMFR (autocrine motility factor receptor)
- AP3S1 (adaptor related protein complex 3 subunit sigma 1)
- APCS (amyloid P component, serum)
- AQP1 (aquaporin 1 (Colton blood group))
- ATF3 (activating transcription factor 3)
- ATP9A (ATPase phospholipid transporting 9A)
- BCL11A (BCL11 transcription factor A)
- CCL20 (C-C motif chemokine ligand 20)
- CCL8 (C-C motif chemokine ligand 8)
- CD4 (CD4 molecule)
- CD84 (CD84 molecule)
- CERS6 (ceramide synthase 6)
- CERT1 (ceramide transporter 1)
- CFD (complement factor D)
- CLEC7A (C-type lectin domain containing 7A)
- CLU (clusterin)
- COL3A1 (collagen type III alpha 1 chain)
- COLEC12 (collectin subfamily member 12)
- CPVL (carboxypeptidase vitellogenic like)
- CRABP1 (cellular retinoic acid binding protein 1)
- CREBL2 (cAMP responsive element binding protein like 2)
- CRP (C-reactive protein)
- CTSB (cathepsin B)
- CTSZ (cathepsin Z)
- CYB561 (cytochrome b561)
- CYP2E1 (cytochrome P450 family 2 subfamily E member 1)
- DIRAS3 (DIRAS family GTPase 3)
- DMXL2 (Dmx like 2)
- E2F2 (E2F transcription factor 2)
- EGR1 (early growth response 1)
- EIF5A (eukaryotic translation initiation factor 5A)
- ENPP1 (ectonucleotide pyrophosphatase/phosphodiesterase 1)
- EPHA3 (EPH receptor A3)
- EPHB2 (EPH receptor B2)
- EPHX1 (epoxide hydrolase 1)
- FMO2 (flavin containing dimethylaniline monoxygenase 2)
- FOS (Fos proto-oncogene, AP-1 transcription factor subunit)
- FOSB (FosB proto-oncogene, AP-1 transcription factor subunit)
- GC (GC vitamin D binding protein)
- GFOD1 (Gfo/Idh/MocA-like oxidoreductase domain containing 1)
- GLT8D2 (glycosyltransferase 8 domain containing 2)
- GPM6A (glycoprotein M6A)
- GPNMB (glycoprotein nmb)
- GPRASP1 (G protein-coupled receptor associated sorting protein 1)
- GPX3 (glutathione peroxidase 3)
- GRB14 (growth factor receptor bound protein 14)
- HRG (histidine rich glycoprotein)
- HSD17B4 (hydroxysteroid 17-beta dehydrogenase 4)
- IDS (iduronate 2-sulfatase)
- IGFBP2 (insulin like growth factor binding protein 2)
- IGFBP3 (insulin like growth factor binding protein 3)
- IGFBP5 (insulin like growth factor binding protein 5)
- IL15 (interleukin 15)
- ITM2A (integral membrane protein 2A)
- JUNB (JunB proto-oncogene, AP-1 transcription factor subunit)
- KCNJ2 (potassium inwardly rectifying channel subfamily J member 2)
- KNG1 (kininogen 1)
- KYNU (kynureninase)
- LRRC17 (leucine rich repeat containing 17)
- LTBP1 (latent transforming growth factor beta binding protein 1)
- MAGEA3 (MAGE family member A3)
- MAGEA6 (MAGE family member A6)
- MAN1A1 (mannosidase alpha class 1A member 1)
- MAP1A (microtubule associated protein 1A)
- MDFIC (MyoD family inhibitor domain containing)
- MLLT11 (MLLT11 transcription factor 7 cofactor)
- MMP12 (matrix metallopeptidase 12)
- MMP9 (matrix metallopeptidase 9)
- MXI1 (MAX interactor 1, dimerization protein)
- NGRN (neugrin, neurite outgrowth associated)
- NOTCH3 (notch receptor 3)
- NR4A1 (nuclear receptor subfamily 4 group A member 1)
- NR4A2 (nuclear receptor subfamily 4 group A member 2)
- NUPR1 (nuclear protein 1, transcriptional regulator)
- OCA2 (OCA2 melanosomal transmembrane protein)
- OPHN1 (oligophrenin 1)
- PDE1A (phosphodiesterase 1A)
- PDK4 (pyruvate dehydrogenase kinase 4)
- PEX11A (peroxisomal biogenesis factor 11 alpha)
- PLBD1 (phospholipase B domain containing 1)
- PLD3 (phospholipase D family member 3)
- PLIN1 (perilipin 1)
- PLPPR4 (phospholipid phosphatase related 4)
- PRKAR2B (protein kinase cAMP-dependent type II regulatory subunit beta)
- PROS1 (protein S)
- PTCH1 (patched 1)
- PTN (pleiotrophin)
- PTPRD (protein tyrosine phosphatase receptor type D)
- RBP1 (retinol binding protein 1)
- RBP4 (retinol binding protein 4)
- RTN3 (reticulon 3)
- SCD5 (stearoyl-CoA desaturase 5)
- SDC2 (syndecan 2)
- SELENOP (selenoprotein P)
- SERINC5 (serine incorporator 5)
- SFRP4 (secreted frizzled related protein 4)
- SH3GL3 (SH3 domain containing GRB2 like 3, endophilin A3)
- STC1 (stanniocalcin 1)
- STMN2 (stathmin 2)
- TCF4 (transcription factor 4)
- TCFL5 (transcription factor like 5)
- TF (transferrin)
- TFPI (tissue factor pathway inhibitor)
- TMEM45A (transmembrane protein 45A)
- TPMT (thiopurine S-methyltransferase)
- TSPAN7 (tetraspanin 7)
- UCP2 (uncoupling protein 2)
- VNN1 (vanin 1)
- VTCN1 (V-set domain containing T cell activation inhibitor 1)
- XIST (X inactive specific transcript)

Down-regulated or lower (72):
ACTN1, ADGRG2, AGTR1, APEX1, ATMIN, BAG3, BCL6, CA2, CCNA2, CDC20, CKS2, CSE1L, DDIT4, DKK1, DUSP6, EIF3B, FABP5, FHL2, FOSL1, FSTL1, HOXA5, HPGD, HSPA8, IGFBP4, IVNS1ABP,
KPNA2, KRT7, LAMC1, LASP1, MAP4K4, MKNK2, MPRIP, MRPL12, MRPL15, MRPS12, MRPS16, MRPS30, MYC, NPY1R, NR2F6, NXN, PCLAF, PCM1, PCNA, PHLDA1, PLK1, PMM2, PTX3, PUF60, PXDN,
RAE1, RPS4Y1, S100P, SFN, SLC16A3, SLC38A2, SLC6A14, STOML2, TAX1BP3, TGFBR2, TIMM9, TIPARP, TOP2A, TRAM2, TUBA4A, TXLNA, TYMS, UAP1, UBE2C, UPP1, USP22, VCP

Gene list: LJP006 HME1 24H-CGP-60474-1.11
